BB-39-DQ95_0.01uM
Homo sapiens, Harmonizome dataset NIBR DRUG-seq U2OS MoA Box Gene Expression Profiles

Dose=0.01uM, 5-methyl-3,6-diphenylisoxazolo[4,5-c]pyridin-4(5H)-one, mgluR7 Antagonists targeting GRM7 (Novartis, 4250909)

Link: https://pubchem.ncbi.nlm.nih.gov/compound/4250909
Set type: drug perturbation
Association: gene-drug perturbation associations by differential expression of gene following drug perturbation
Measurement: gene expression by RNA-seq

Increased expression (9):
- MYL6 (myosin light chain 6)
- RPS16 (ribosomal protein S16)
- MRPL52 (mitochondrial ribosomal protein L52)
- PPIC (peptidylprolyl isomerase C)
- MYL2 (myosin light chain 2)
- TBCB (tubulin folding cofactor B)
- MUC2 (mucin 2, oligomeric mucus/gel-forming)
- DAD1 (defender against cell death 1)
- SPCS1 (signal peptidase complex subunit 1)

Decreased expression (6):
TULP3, PRR5L, CPSF2, KCTD5, ZNF592, FBXL16
